# Vinblastine (sulfate)_HCT15

Organism: Homo sapiens
Source: Harmonizome dataset Tahoe Therapeutics Tahoe 100M Perturbation Atlas
Set type: drug perturbation
Association: gene-drug perturbation associations by differential expression of gene following drug perturbation
Measurement: gene expression by RNA-seq

Vinblastine (sulfate) perturbation in HCT15 cell line (Tahoe Therapeutics)

Increased expression (100):
- HSP90B1 (heat shock protein 90 beta family member 1)
- GBE1 (1,4-alpha-glucan branching enzyme 1)
- KDM4C (lysine demethylase 4C)
- PDIA3 (protein disulfide isomerase family A member 3)
- PRELID2 (PRELI domain containing 2)
- GFPT1 (glutamine--fructose-6-phosphate transaminase 1)
- BNIP3L (BCL2 interacting protein 3 like)
- TMTC2 (transmembrane O-mannosyltransferase targeting cadherins 2)
- ZNF292 (zinc finger protein 292)
- PCBP2 (poly(rC) binding protein 2)
- ZNF638 (zinc finger protein 638)
- LRBA (LPS responsive beige-like anchor protein)
- COPA (coat protein complex I subunit alpha)
- SEC31A (SEC31 homolog A, COPII component)
- P4HB (prolyl 4-hydroxylase subunit beta)
- COG6 (component of oligomeric golgi complex 6)
- FHIP1A (FHF complex subunit HOOK interacting protein 1A)
- RAD51B (RAD51 paralog B)
- MED13L (mediator complex subunit 13L)
- YAP1 (Yes1 associated transcriptional regulator)
- YEATS2 (YEATS domain containing 2)
- NEBL (nebulette)
- PCM1 (pericentriolar material 1)
- HELZ (helicase with zinc finger)
- MLLT3 (MLLT3 super elongation complex subunit)
- TTC3 (tetratricopeptide repeat domain 3)
- BBX (BBX high mobility group box domain containing)
- WWOX (WW domain containing oxidoreductase)
- PCNT (pericentrin)
- AKAP9 (A-kinase anchoring protein 9)
- MBD5 (methyl-CpG binding domain protein 5)
- TMF1 (TATA element modulatory factor 1)
- METTL15 (methyltransferase 15, mitochondrial 12S rRNA N4-cytidine)
- SEC24D (SEC24 homolog D, COPII component)
- TNFAIP8 (TNF alpha induced protein 8)
- DNAJC3 (DnaJ heat shock protein family (Hsp40) member C3)
- SUMF1 (sulfatase modifying factor 1)
- LCOR (ligand dependent nuclear receptor corepressor)
- RBM5 (RNA binding motif protein 5)
- RBM39 (RNA binding motif protein 39)
- N4BP2L2 (NEDD4 binding protein 2 like 2)
- REV3L (REV3 like, DNA directed polymerase zeta catalytic subunit)
- FAM117B (family with sequence similarity 117 member B)
- MYH9 (myosin heavy chain 9)
- KMT2E (lysine methyltransferase 2E (inactive))
- CTNND1 (catenin delta 1)
- ARHGEF12 (Rho guanine nucleotide exchange factor 12)
- OGA (O-GlcNAcase)
- KAT6A (lysine acetyltransferase 6A)
- CEP350 (centrosomal protein 350)
- UTRN (utrophin)
- EEF1A1 (eukaryotic translation elongation factor 1 alpha 1)
- ZC3H11A (zinc finger CCCH-type containing 11A)
- GPHN (gephyrin)
- NCOR1 (nuclear receptor corepressor 1)
- DENND4C (DENN domain containing 4C)
- TNRC6A (trinucleotide repeat containing adaptor 6A)
- TUT7 (terminal uridylyl transferase 7)
- SREK1 (splicing regulatory glutamic acid and lysine rich protein 1)
- UBR3 (ubiquitin protein ligase E3 component n-recognin 3)
- NBAS (NBAS subunit of NRZ tethering complex)
- DSCAM (DS cell adhesion molecule)
- NT5DC3 (5'-nucleotidase domain containing 3)
- USP53 (ubiquitin specific peptidase 53)
- MAGI3 (membrane associated guanylate kinase, WW and PDZ domain containing 3)
- TAS2R14 (taste 2 receptor member 14)
- LSR (lipolysis stimulated lipoprotein receptor)
- BCAS3 (BCAS3 microtubule associated cell migration factor)
- BCKDHB (branched chain keto acid dehydrogenase E1 subunit beta)
- KIF13A (kinesin family member 13A)
- FOCAD (focadhesin)
- ARHGAP5 (Rho GTPase activating protein 5)
- AFF4 (ALF transcription elongation factor 4)
- TNFRSF10B (TNF receptor superfamily member 10b)
- SEC23A (SEC23 homolog A, COPII component)
- ARFIP1 (ARF interacting protein 1)
- SPRED2 (sprouty related EVH1 domain containing 2)
- MON2 (MON2 regulator of endosome-to-Golgi trafficking)
- CTBP2 (C-terminal binding protein 2)
- KDM6A (lysine demethylase 6A)
- RPL3 (ribosomal protein L3)
- GPR75-ASB3 (GPR75-ASB3 readthrough)
- MTMR3 (myotubularin related protein 3)
- HERPUD1 (homocysteine inducible ER protein with ubiquitin like domain 1)
- STAT3 (signal transducer and activator of transcription 3)
- FHIT (fragile histidine triad diadenosine triphosphatase)
- UBE4A (ubiquitination factor E4A)
- KSR2 (kinase suppressor of ras 2)
- NCKAP1 (NCK associated protein 1)
- CDK19 (cyclin dependent kinase 19)
- SEC24A (SEC24 homolog A, COPII component)
- WWC2 (WW and C2 domain containing 2)
- FNDC3B (fibronectin type III domain containing 3B)
- HERC1 (HECT and RLD domain containing E3 ubiquitin protein ligase family member 1)
- ZSWIM5 (zinc finger SWIM-type containing 5)
- SPICE1 (spindle and centriole associated protein 1)
- SDCCAG8 (SHH signaling and ciliogenesis regulator SDCCAG8)
- DYNC2I1 (dynein 2 intermediate chain 1)
- AGTPBP1 (ATP/GTP binding carboxypeptidase 1)
- WDPCP (WD repeat containing planar cell polarity effector)

Decreased expression (100):
TMSB10 TPT1 GAPDH PTMA MT2A RPS6 HSP90AA1 FTL RPS8 RPL35A NDRG1 KRT18 HMGA1 RPS24 RPL23 RPS19 RPL26 RPL37A AHNAK RPS3 RPL34 KRT19 RPL19 RPL31 POTEF
EIF1 RPS27A AKAP12 RPL12 RPLP0 ENO1 S100A9 RPL17-C18orf32 RPS25 RPL36 RPL30 ACTG1 S100A10 RPLP2 RACK1 RPS12 S100A6 RPS14 TPM4 RPS17 MYL12A RPL32 RPS16 RPL11 RPLP1
RPS13 MYL12B RPL8 CALM2 RPL18 CALM1 HSP90AB1 RPL9 RPL7A LOC112694756 NAP1L1 RPL5 TPI1 RPS11 RPL35 MIDN RPS21 RPL7 RPL37 HSPA5 PFN1 HLA-A RPS10 EPCAM CCND1
KRT8 PABPC1 IFITM3 ANXA2 NFAT5 RPL27A HNRNPH1 ARL6IP1 EIF5B OAZ1 RPS15 RPL36A NACA PSMA7 KPNB1 YBX3 RPL28 RPS5 VIM RAN PKM SLC38A2 YWHAB RPS29 RPS23
